Set: CPC007 VCAP 6H-BRD-K95196255-10.0
Species: Homo sapiens
Database: Enrichr library LINCS L1000 Chem Pert
Set type: genes differentially expressed after treatment with a drug or compound
Resource: https://clue.io/

Up-regulated or higher (111):
- AASS (aminoadipate-semialdehyde synthase)
- ACSL1 (acyl-CoA synthetase long chain family member 1)
- ACTG1 (actin gamma 1)
- ACVR1 (activin A receptor type 1)
- ADH5 (alcohol dehydrogenase 5 (class III), chi polypeptide)
- AKAP8L (A-kinase anchoring protein 8 like)
- AKR1C3 (aldo-keto reductase family 1 member C3)
- ANK1 (ankyrin 1)
- ANKRA2 (ankyrin repeat family A member 2)
- APC2 (APC regulator of Wnt signaling pathway 2)
- APOA1 (apolipoprotein A1)
- APOE (apolipoprotein E)
- ARHGAP19 (Rho GTPase activating protein 19)
- ARHGAP33 (Rho GTPase activating protein 33)
- ATXN2L (ataxin 2 like)
- AVEN (apoptosis and caspase activation inhibitor)
- B9D2 (B9 domain containing 2)
- BATF (basic leucine zipper ATF-like transcription factor)
- BSPRY (B-box and SPRY domain containing)
- BTN2A2 (butyrophilin subfamily 2 member A2)
- C11orf71 (chromosome 11 open reading frame 71)
- C19orf53 (chromosome 19 open reading frame 53)
- CA12 (carbonic anhydrase 12)
- CALU (calumenin)
- CCDC59 (coiled-coil domain containing 59)
- CDC25B (cell division cycle 25B)
- CEP72 (centrosomal protein 72)
- CLCNKB (chloride voltage-gated channel Kb)
- CLEC7A (C-type lectin domain containing 7A)
- CLN8 (CLN8 transmembrane ER and ERGIC protein)
- COL1A1 (collagen type I alpha 1 chain)
- COLGALT2 (collagen beta(1-O)galactosyltransferase 2)
- CPD (carboxypeptidase D)
- CYLD (CYLD lysine 63 deubiquitinase)
- DCAF11 (DDB1 and CUL4 associated factor 11)
- DFFB (DNA fragmentation factor subunit beta)
- DICER1 (dicer 1, ribonuclease III)
- DKFZP434A062 (uncharacterized LOC26102)
- DMWD (DM1 locus, WD repeat containing)
- DPT (dermatopontin)
- DTX2 (deltex E3 ubiquitin ligase 2)
- EDDM3B (epididymal protein 3B)
- EFCAB11 (EF-hand calcium binding domain 11)
- EIF1AX (eukaryotic translation initiation factor 1A X-linked)
- EIF5A (eukaryotic translation initiation factor 5A)
- EPAS1 (endothelial PAS domain protein 1)
- EPS8L2 (EPS8 signaling adaptor L2)
- ERLIN1 (ER lipid raft associated 1)
- ESYT1 (extended synaptotagmin 1)
- ETAA1 (ETAA1 activator of ATR kinase)
- FAIM (Fas apoptotic inhibitory molecule)
- FLJ42627 (uncharacterized LOC645644)
- FOXC2 (forkhead box C2)
- GHR (growth hormone receptor)
- GJB3 (gap junction protein beta 3)
- GP6 (glycoprotein VI platelet)
- GRN (granulin precursor)
- HBB (hemoglobin subunit beta)
- HNRNPA3 (heterogeneous nuclear ribonucleoprotein A3)
- HOXB8 (homeobox B8)
- HSP90B1 (heat shock protein 90 beta family member 1)
- HSPH1 (heat shock protein family H (Hsp110) member 1)
- HTR3A (5-hydroxytryptamine receptor 3A)
- IFT122 (intraflagellar transport 122)
- INVS (inversin)
- ITGA2B (integrin subunit alpha 2b)
- ITPR2 (inositol 1,4,5-trisphosphate receptor type 2)
- JPT2 (Jupiter microtubule associated homolog 2)
- JUN (Jun proto-oncogene, AP-1 transcription factor subunit)
- KCND3 (potassium voltage-gated channel subfamily D member 3)
- KLHL21 (kelch like family member 21)
- LDLRAP1 (low density lipoprotein receptor adaptor protein 1)
- LOC100170939
- MARS1 (methionyl-tRNA synthetase 1)
- MELK (maternal embryonic leucine zipper kinase)
- MEST (mesoderm specific transcript)
- METTL4 (methyltransferase 4, N6-adenosine)
- NKAPD1 (NKAP domain containing 1)
- NOTCH1 (notch receptor 1)
- NOX1 (NADPH oxidase 1)
- NOX4 (NADPH oxidase 4)
- NR3C2 (nuclear receptor subfamily 3 group C member 2)
- NREP (neuronal regeneration related protein)
- OAS1 (2'-5'-oligoadenylate synthetase 1)
- OR10H2 (olfactory receptor family 10 subfamily H member 2)
- PAX4 (paired box 4)
- PDK3 (pyruvate dehydrogenase kinase 3)
- PLCE1 (phospholipase C epsilon 1)
- PMPCA (peptidase, mitochondrial processing subunit alpha)
- PRCP (prolylcarboxypeptidase)
- PRDX6 (peroxiredoxin 6)
- PRKAR1A (protein kinase cAMP-dependent type I regulatory subunit alpha)
- PTGDR (prostaglandin D2 receptor)
- PTK2B (protein tyrosine kinase 2 beta)
- PTPN21 (protein tyrosine phosphatase non-receptor type 21)
- PTPN22 (protein tyrosine phosphatase non-receptor type 22)
- RAP1GAP (RAP1 GTPase activating protein)
- REG1CP (regenerating family member 1 gamma, pseudogene)
- RNF34 (ring finger protein 34)
- RPAP1 (RNA polymerase II associated protein 1)
- SIRT3 (sirtuin 3)
- SLC2A6 (solute carrier family 2 member 6)
- SUB1 (SUB1 regulator of transcription)
- SYTL2 (synaptotagmin like 2)
- TADA3 (transcriptional adaptor 3)
- TAF4 (TATA-box binding protein associated factor 4)
- TANK (TRAF family member associated NFKB activator)
- TCF12 (transcription factor 12)
- XK (X-linked Kx blood group antigen, Kell and VPS13A binding protein)
- ZC3H7B (zinc finger CCCH-type containing 7B)
- ZNF586 (zinc finger protein 586)

Down-regulated or lower (33):
- ACTN4 (actinin alpha 4)
- AGPAT1 (1-acylglycerol-3-phosphate O-acyltransferase 1)
- AKT1 (AKT serine/threonine kinase 1)
- APOC2 (apolipoprotein C2)
- ASS1 (argininosuccinate synthase 1)
- BCL7A (BAF chromatin remodeling complex subunit BCL7A)
- BCS1L (BCS1 ubiquinol-cytochrome c reductase complex chaperone)
- BLNK (B cell linker)
- CAPRIN1 (cell cycle associated protein 1)
- CEP83 (centrosomal protein 83)
- CIB2 (calcium and integrin binding family member 2)
- COPB2 (coat protein complex I subunit beta 2)
- DENR (density regulated re-initiation and release factor)
- DNAH3 (dynein axonemal heavy chain 3)
- DSP (desmoplakin)
- EPO (erythropoietin)
- EPRS1 (glutamyl-prolyl-tRNA synthetase 1)
- FKBP4 (FKBP prolyl isomerase 4)
- GBE1 (1,4-alpha-glucan branching enzyme 1)
- GFI1B (growth factor independent 1B transcriptional repressor)
- H4C4 (H4 clustered histone 4)
- HESX1 (HESX homeobox 1)
- HRK (harakiri, BCL2 interacting protein)
- JADE2 (jade family PHD finger 2)
- LYRM9 (LYR motif containing 9)
- MYL9 (myosin light chain 9)
- PRKACA (protein kinase cAMP-activated catalytic subunit alpha)
- PTPN6 (protein tyrosine phosphatase non-receptor type 6)
- PTPRK (protein tyrosine phosphatase receptor type K)
- QTMAN (queuosine-tRNA mannosyltransferase)
- REEP5 (receptor accessory protein 5)
- SMNDC1 (survival motor neuron domain containing 1)
- STAT5B (signal transducer and activator of transcription 5B)
